# CPC014 A549 24H-e0886-10.0

Organism: Homo sapiens
Source: Enrichr library LINCS L1000 Chem Pert
Set type: genes differentially expressed after treatment with a drug or compound
Resource: https://clue.io/

Up-regulated or higher (51):
HTR5A, CPN2, MS4A4A, PLEKHM1, PRPF18, CASP1, BCR, C1orf35, CHRNG, SLC14A2, ATRAID, ERG, ATP6V0E1, SH3BP5, TCEA2, LAMP5, EPOR, RAB3GAP2, KLHL21, SERPINE1, DMWD, OGFOD1, CSNK1A1, FAM149B1, ARHGAP26,
LOX, H4C8, CLDN15, ACAA2, ARIH1, CYP51A1, IRS4, DCT, FAM234B, CRHR1, CHMP1B, CUEDC1, EIF2B3, CLDN7, GFRA2, CTSZ, SGF29, NPFFR1, CAPRIN2, TGFB2, AKR1B1, BMP10, AGO2, TM4SF1, COPZ1,
CCHCR1

Down-regulated or lower (70):
- ACTB (actin beta)
- ADAMTS7 (ADAM metallopeptidase with thrombospondin type 1 motif 7)
- AKAP13 (A-kinase anchoring protein 13)
- AKT1 (AKT serine/threonine kinase 1)
- ALPG (alkaline phosphatase, germ cell)
- ANKRD12 (ankyrin repeat domain 12)
- APMAP (adipocyte plasma membrane associated protein)
- ARMH3 (armadillo like helical domain containing 3)
- ASAH1 (N-acylsphingosine amidohydrolase 1)
- ATF4 (activating transcription factor 4)
- ATP2A3 (ATPase sarcoplasmic/endoplasmic reticulum Ca2+ transporting 3)
- AURKA (aurora kinase A)
- B3GALT1 (beta-1,3-galactosyltransferase 1)
- BCAT2 (branched chain amino acid transaminase 2)
- BLK (BLK proto-oncogene, Src family tyrosine kinase)
- BMAL1 (basic helix-loop-helix ARNT like 1)
- BNC2 (basonuclin zinc finger protein 2)
- CALY (calcyon neuron specific vesicular protein)
- CASKIN2 (CASK interacting protein 2)
- CASP10 (caspase 10)
- CCDC144A (coiled-coil domain containing 144A)
- CD68 (CD68 molecule)
- CD81 (CD81 molecule)
- CDC14B (cell division cycle 14B)
- CDKN1A (cyclin dependent kinase inhibitor 1A)
- CES3 (carboxylesterase 3)
- CLN3 (CLN3 lysosomal/endosomal transmembrane protein, battenin)
- CNOT3 (CCR4-NOT transcription complex subunit 3)
- CPNE3 (copine 3)
- CSGALNACT2 (chondroitin sulfate N-acetylgalactosaminyltransferase 2)
- CYLC1 (cylicin 1)
- DCAF15 (DDB1 and CUL4 associated factor 15)
- DHRS2 (dehydrogenase/reductase 2)
- DNAH3 (dynein axonemal heavy chain 3)
- DRD1 (dopamine receptor D1)
- DUSP3 (dual specificity phosphatase 3)
- EP300 (EP300 lysine acetyltransferase)
- ERGIC3 (ERGIC and golgi 3)
- HLA-DQB1 (major histocompatibility complex, class II, DQ beta 1)
- HLA-DRA (major histocompatibility complex, class II, DR alpha)
- IFI44L (interferon induced protein 44 like)
- IFT81 (intraflagellar transport 81)
- IL22RA1 (interleukin 22 receptor subunit alpha 1)
- JMJD7 (jumonji domain containing 7)
- KIAA0485
- KRT14 (keratin 14)
- LAGE3 (L antigen family member 3)
- LMF2 (lipase maturation factor 2)
- LSR (lipolysis stimulated lipoprotein receptor)
- LYST (lysosomal trafficking regulator)
- MBNL2 (muscleblind like splicing regulator 2)
- MELK (maternal embryonic leucine zipper kinase)
- MISP (mitotic spindle positioning)
- MYL9 (myosin light chain 9)
- NAV2 (neuron navigator 2)
- NFIB (nuclear factor I B)
- PLS1 (plastin 1)
- PPID (peptidylprolyl isomerase D)
- PROS1 (protein S)
- PSMC6 (proteasome 26S subunit, ATPase 6)
- PSORS1C2 (psoriasis susceptibility 1 candidate 2)
- PTK2B (protein tyrosine kinase 2 beta)
- PTPN13 (protein tyrosine phosphatase non-receptor type 13)
- SHB (SH2 domain containing adaptor protein B)
- SYPL1 (synaptophysin like 1)
- TEDAR (terminal epidermal differentiation associated RNA)
- TM9SF3 (transmembrane 9 superfamily member 3)
- TOR1A (torsin family 1 member A)
- ZNF132 (zinc finger protein 132)
- ZNF862 (zinc finger protein 862)
